Table Mining of CRISPR Studies
Organism: Homo sapiens
Source: Enrichr
Each entry lists hits from tables of published CRISPR screens.

Seq correlation obtained rna validation, PMC5979540 (Table5): XPO1, TBX2, BBS2, MGP, COL6A1, PCOLCE
Sequence pcr primers, PMC5363410 (Table1): DMGDH, PITPNM1, LAMA1, HPRT1, GAPDH, MTUS1
Sequence qpcr primers used, PMC5859251 (Table1): CXCL10, IFNB1, TNF, TRIM29, MX1, CCL5, IFNA
Sequence study primers used, PMC6468876 (Table1): CXCL10, SOX2, CXCL13, IFNG, CXCL1, GAPDH
Sequencesprimer musculus mus designed hs, PMC6442052 (Table1): COL2A1, COL10A1, SOX9, SMAD7, SERPINE1, RUNX2
Series inhibitors bivalent assessment affinity, PMC5513037 (Table1): NEK9, CDK9, GSK3B, GSK3A, ABL1, AAK1
Sets quantitative primer pcr, PMC6455061 (Table1): ACTB, IL4, ZAP70, IL21, PRKCQ, KLF2
Sets rt qpcr primer, PMC6946540 (Table1): EGR1, PER2, FOSB, CRY2, FOS, CRY1, BMAL1, GAPDH
Sex lates calcarifer bsas bisulfite, PMC6143260 (Table1): NR5A2, DMRT1, SOX9, FOXL2, AMH, SOX8, CYP19A1
Sgrna target sequences, PMC6873431 (Table2): LEF1, RELA, IRF4, EOS, CTLA4, GATA3, GATA1
Signature gene, PMC4837395 (Table1): ANTXR1, BTG2, AKAP12, ABCC3, ANPEP, CAPN2
Source rt primer sequences pcr, PMC6234031 (Table2): EOMES, LEFTY2, LEFTY1, SOX2, GSC, SMAD7, GAPDH
Specific primer sequences list genes, PMC6356277 (Table2): SOX2, HAND1, LIN28A, KRT10, GATA6, GATA4, GAPDH, IVL
Splice therapies progression lung response, PMC6514155 (Table1): NRP2, FLT1, KLF6, BCL2L11, CCND1, TP53, CD44
Staphylococcal virulence distribution species factors, PMC3417630 (Table2): CAVIN2, LPL, HTRA1, ZFYVE9, NUCB1, PLK4, CLPX, SGPL1
Stationary phase ranking abundant transcripts, PMC3207917 (Table4): DOCK11, TGS1, ABCD1, RHOV, USP6, LIN9, PRDX5
Study pcr primers used, PMC6775518 (Table1): TGFBI, ANGPTL4, CLCA2, GRB10, DKK1, S100A9, OLR1, APLN
Study qpcr sequences primers used, PMC6651391 (Table2): RPL13A, FLOT2, DSG1, DSG3, FLOT1, B2M, YWHAZ, GAPDH
Taurus bos analyses rt qpcr, PMC6392328 (Table1): PCNA, ASB9, CYP11A1, CKB, HIF1A, GAPDH, CYP19A1
Successful salt imbibition seed rice, PMC5213780 (Table1): ARS, HPD, GAS1, GSS, ARP, DRC4
Tof regarding rare patients information, PMC5379520 (Table2): TBX2, JAG1, CITED2, GATA6, GATA5, GATA4, TBX5, ZFPM2
Supplemental, PMC3755910 (Tablesupplemental): LINC01034, LINC01167, LINC01157, LINC00380, LINC01582, LINC00390, VAMP9P, LINC01259
Supplemental, PMC4851738 (Tablesupplemental): EMX1, ZNF629, RUNX1, FANCF, VEGFA, ZSCAN2
Supplemental, PMC5103422 (Tablesupplemental): SPEF2, SLC24A1, PWWP3B, AP5S1, FAM47C, CDC5L, CNTNAP5
Supplemental, PMC5415337 (Tablesupplemental): SND1, DCTN6, SMYD3, RASAL2, MEOX2, SOX5
Supplemental, PMC5557473 (Tablesupplemental): ZEB1, CDH2, CDH1, SNAI2, AGR2, GAPDH
Investigating hipscs neuropsychiatric patients disorders, PMC6949328 (Table1): MECP2, TRPC6, CDKL5, FMR1, CACNA1C, DISC1, GFAP
Suppressor involving fusion breast transcripts, PMC5855724 (Table1): ASXL1, CASP8, VPS50, CDH1, AXIN1, TSC2, ARID1A
Extra syndrome silenced chromosome patients, PMC6570805 (Table1): RCAN1, PCP4, DYRK1A, XIST, TTC3, DSCAM, SIM2, ETS2
Syndromes crc predisposition including pathways, PMC5121185 (Table1): STK11, BLM, APC, NTHL1, AXIN2, PTEN, MUTYH, TP53
Taf spectrometry mass proteins analysis, PMC6820555 (Table1): HDAC1, CBFB, SIN3A, EP300, RUNX1, DNMT1, RUNX1T1
Techniques producing milestones swine gene, PMC6474057 (Table2): MYOSTATIN, RELA, CD163, APC, VWF, UCP1, LDLR
Tfl ft species representative family, PMC5903977 (Table1): UBE2D1, RCN2, RCN1, RFT1, PITX1, ATM
Themes migration metagene fgf developmental, PMC6656723 (Table1): BEX4, RIMS2, SEMA3C, CHN1, RAC1, WASF1, ITM2A, KLF16
Therapies animal hearing loss model, PMC6020521 (Table1): TMC1, GJB2, SLC17A8, MSRB3, USH1C, CLRN1
Thioguanine tg integrations barcoded haploid, PMC5332012 (Table2): MLH1, MSH6, MSH2, PMS2, CSMD1, EIF1AX
Time real pcr primers used, PMC6463126 (Table1): PPP1R15A, ACC1, HSPA5, MT-ND1, GAPDH, ATF4
Time real pcr primers, PMC6337229 (Table2): VSX2, POU4F2, NEFM, ATOH7, CRX, HPRT1
Time real primer sequences pcr, PMC6473109 (Table1): HDAC3, SOX2, HDAC1, HDAC2, DNMT3A, DNMT3B, DNMT1, GAPDH
Successfully locia psychiatric risk functional, PMC5378805 (Table3): PCLO, GRM3, CACNA1C, ZNF804A, DRD2, AS3MT
